# Delamanid_HS-578T

Organism: Homo sapiens
Source: Harmonizome dataset Tahoe Therapeutics Tahoe 100M Perturbation Atlas
Set type: drug perturbation
Association: gene-drug perturbation associations by differential expression of gene following drug perturbation
Measurement: gene expression by RNA-seq

Delamanid perturbation in HS-578T cell line (Tahoe Therapeutics)

Increased expression (100):
- FN1 (fibronectin 1)
- COL6A3 (collagen type VI alpha 3 chain)
- MYH9 (myosin heavy chain 9)
- CALR (calreticulin)
- LOXL2 (lysyl oxidase like 2)
- VEGFA (vascular endothelial growth factor A)
- FTH1 (ferritin heavy chain 1)
- TMSB4X (thymosin beta 4 X-linked)
- PLEC (plectin)
- ATP13A3 (ATPase 13A3)
- SMAD3 (SMAD family member 3)
- TM4SF1 (transmembrane 4 L six family member 1)
- EEF2 (eukaryotic translation elongation factor 2)
- ITGA5 (integrin subunit alpha 5)
- YWHAZ (tyrosine 3-monooxygenase/tryptophan 5-monooxygenase activation protein zeta)
- APP (amyloid beta precursor protein)
- BHLHE40 (basic helix-loop-helix family member e40)
- STC1 (stanniocalcin 1)
- SPAG9 (sperm associated antigen 9)
- DOCK5 (dedicator of cytokinesis 5)
- NAV2 (neuron navigator 2)
- MICAL2 (microtubule associated monooxygenase, calponin and LIM domain containing 2)
- ADM (adrenomedullin)
- ST3GAL1 (ST3 beta-galactoside alpha-2,3-sialyltransferase 1)
- RPN1 (ribophorin I)
- TMED9 (transmembrane p24 trafficking protein 9)
- SPTBN1 (spectrin beta, non-erythrocytic 1)
- TRIO (trio Rho guanine nucleotide exchange factor)
- ITGA2 (integrin subunit alpha 2)
- MAP4K4 (mitogen-activated protein kinase kinase kinase kinase 4)
- WWTR1 (WW domain containing transcription regulator 1)
- HIPK2 (homeodomain interacting protein kinase 2)
- ANKRD11 (ankyrin repeat domain 11)
- RERE (arginine-glutamic acid dipeptide repeats)
- CAMTA1 (calmodulin binding transcription activator 1)
- NFE2L1 (NFE2 like bZIP transcription factor 1)
- COL5A1 (collagen type V alpha 1 chain)
- COL7A1 (collagen type VII alpha 1 chain)
- FMNL2 (formin like 2)
- KLF7 (KLF transcription factor 7)
- FLNB (filamin B)
- SDC4 (syndecan 4)
- HOOK2 (hook microtubule tethering protein 2)
- AHNAK (AHNAK nucleoprotein)
- ANTXR2 (ANTXR cell adhesion molecule 2)
- RASA2 (RAS p21 protein activator 2)
- HLA-C (major histocompatibility complex, class I, C)
- COL6A2 (collagen type VI alpha 2 chain)
- EIF4H (eukaryotic translation initiation factor 4H)
- CNOT12 (CCR4-NOT transcription complex subunit 12)
- SLC6A6 (solute carrier family 6 member 6)
- SHB (SH2 domain containing adaptor protein B)
- RASA3 (RAS p21 protein activator 3)
- EHBP1L1 (EH domain binding protein 1 like 1)
- KMT2E (lysine methyltransferase 2E (inactive))
- HAS2 (hyaluronan synthase 2)
- UBR4 (ubiquitin protein ligase E3 component n-recognin 4)
- OGA (O-GlcNAcase)
- CAVIN1 (caveolae associated protein 1)
- SUPT5H (SPT5 homolog, DSIF elongation factor subunit)
- ECT2 (epithelial cell transforming 2)
- HSPA8 (heat shock protein family A (Hsp70) member 8)
- MKI67 (marker of proliferation Ki-67)
- P4HA2 (prolyl 4-hydroxylase subunit alpha 2)
- ANXA2 (annexin A2)
- YEATS2 (YEATS domain containing 2)
- CTSB (cathepsin B)
- FLNA (filamin A)
- THRAP3 (thyroid hormone receptor associated protein 3)
- ARRDC3 (arrestin domain containing 3)
- MYO9B (myosin IXB)
- COPG1 (coat protein complex I subunit gamma 1)
- PJA2 (praja ring finger ubiquitin ligase 2)
- BACE2 (beta-secretase 2)
- EXT1 (exostosin glycosyltransferase 1)
- SIPA1L3 (signal induced proliferation associated 1 like 3)
- POLR2A (RNA polymerase II subunit A)
- HNRNPUL2 (heterogeneous nuclear ribonucleoprotein U like 2)
- TPR (translocated promoter region, nuclear basket protein)
- RNF168 (ring finger protein 168)
- COL4A1 (collagen type IV alpha 1 chain)
- ENTPD4 (ectonucleoside triphosphate diphosphohydrolase 4)
- TNS1 (tensin 1)
- SMURF1 (SMAD specific E3 ubiquitin protein ligase 1)
- KDM3A (lysine demethylase 3A)
- EIF3D (eukaryotic translation initiation factor 3 subunit D)
- SEPTIN9 (septin 9)
- STK4 (serine/threonine kinase 4)
- ITPR3 (inositol 1,4,5-trisphosphate receptor type 3)
- MAP2K1 (mitogen-activated protein kinase kinase 1)
- DDIT4 (DNA damage inducible transcript 4)
- TNKS (tankyrase)
- COL4A2 (collagen type IV alpha 2 chain)
- BZW1 (basic leucine zipper and W2 domains 1)
- NPC1 (NPC intracellular cholesterol transporter 1)
- STX1A (syntaxin 1A)
- EIF4B (eukaryotic translation initiation factor 4B)
- PPP1R15A (protein phosphatase 1 regulatory subunit 15A)
- CASC3 (CASC3 exon junction complex subunit)
- ARHGAP35 (Rho GTPase activating protein 35)

Decreased expression (100):
SPARC, IGFBP3, VIM, HSPA5, GAPDH, NDRG1, NKAIN3, FNDC3B, CDH13, PABPC1, PLOD2, PSD3, CXCL8, GBE1, COL1A2, TMSB10, ZBTB20, ENO1, FBN1, ALCAM, FTL, DPYD, RBMS3, IL6ST, HSP90AA1,
HSP90B1, MT2A, TIMP3, LDHA, SLC39A14, CALD1, RPS6, COL1A1, VCAN, P4HB, CADM1, EGR1, SPOCK1, RPS8, ASPH, DSTN, PDIA3, CLIC4, TPM4, SEMA5A, CYB5R3, BNIP3L, POTEF, IMMP2L, TRPS1,
CNTN5, CD44, EGFR, MAGI2, NALF1, TAPBP, MBNL1, VCL, HERPUD1, PFN1, EDIL3, RPL35A, ZFPM2, HILPDA, HMGA1, PHLDA1, PDIA6, ZSWIM6, PKM, NAMPT, TRAM1, ABI3BP, IARS1, GLIS3, ITGB1,
PDE4D, PDLIM5, ROBO1, SPDYA, S100A9, BBX, DCBLD2, RPLP0, RPS12, UBE2E2, RACK1, RPL28, SQSTM1, TENM3, EXOC4, LGALS1, TAX1BP1, IL6, TPM1, ADAMTS6, MARCKS, RPL8, CANX, NEK10, SERPINE2
